Gene list: BRD-K16189898_CHIR-99021_BT20_3_h_10_um
Species: Homo sapiens
Database: Harmonizome dataset LINCS L1000 CMAP Signatures of Differentially Expressed Genes for Small Molecules
Set type: small molecule perturbation
Association: gene-small molecule associations by differential expression of gene following small molecule perturbation
Measurement: gene expression by L1000 assay

Increased expression (15):
- 1060P11.3
- CA12 (carbonic anhydrase 12)
- FOLR1 (folate receptor alpha)
- HACD3 (3-hydroxyacyl-CoA dehydratase 3)
- HSP90B1 (heat shock protein 90 beta family member 1)
- HSPA5 (heat shock protein family A (Hsp70) member 5)
- MLF1 (myeloid leukemia factor 1)
- PGC (progastricsin)
- PI3 (peptidase inhibitor 3)
- PIN1 (peptidylprolyl cis/trans isomerase, NIMA-interacting 1)
- RPIA (ribose 5-phosphate isomerase A)
- SET (SET nuclear proto-oncogene)
- SOX9 (SRY-box transcription factor 9)
- SYNE2 (spectrin repeat containing nuclear envelope protein 2)
- ZNF91 (zinc finger protein 91)

Decreased expression (23):
MAGEA3 TCF4 GADD45B MT1X OPN3 NEDD9 NAV2 CCNG2 CEP15 SLC25A13 POSTN CDC45 BAMBI MT1E MT1F F13A1 MMP7 AZGP1 TNFSF10 EFEMP1 CPE DMD MAGEA6
